# F11R

Organism: Homo sapiens
Source: Harmonizome dataset LINCS L1000 CMAP CRISPR Knockout Consensus Signatures
Set type: gene perturbation
Association: gene-gene associations by differential expression of gene A following perturbation of gene B
Measurement: gene expression by L1000 assay

F11 receptor. Tight junctions represent one mode of cell-to-cell adhesion in epithelial or endothelial cell sheets, forming continuous seals around cells and serving as a physical barrier to prevent solutes and water from passing freely through the paracellular space. The protein encoded by this immunoglobulin superfamily gene member is an important regulator of tight junction assembly in epithelia. In addition, the encoded protein can act as (1) a receptor for reovirus, (2) a ligand for the integrin LFA1, involved in leukocyte transmigration, and (3) a platelet receptor. Multiple 5' alternatively spliced variants, encoding the same protein, have been identified but their biological validity has not been established. [provided by RefSeq, Jul 2008] (NCBI Entrez Gene Database, 50848)

Increased expression (250):
TNFRSF10B, PLAAT3, DEGS1, LPCAT1, AGRN, HMOX1, S100A11, UBR4, ACSL1, RPS4Y1, HSPA1A, SMAD7, BRD4, PLA1A, ANKRD11, WWC3, PLK2, HSPA6, SFTPB, MGLL, GAB2, BCHE, FAM50A, NXN, LSM5,
LRRFIP1, MICAL1, IL32, ANXA3, RUFY2, GRB14, AMOTL2, PDZK1IP1, PAEP, NOTCH2NLA, CDKN1A, NVL, SC5D, IGF2R, GPR137B, NKG7, TIMM22, HAL, CDA, ISG15, SLC39A6, ATP6V1D, INPP4B, USP9X, IFI27,
KLK11, BST2, CEMIP2, PICALM, RPL10, EEF1A2, RAPGEF2, RUNX3, MINK1, HERC1, SEC16A, HMGCS1, HSPB8, HTATIP2, OGT, TTC39A, ERBB3, ADGRG2, HSPA4L, CUX1, CXCL2, RBPJ, TRIB3, LUC7L3, ADAR,
CRY1, RAB38, TYMP, ACADVL, SLC22A1, HIP1R, PPFIA1, JMJD1C, ARPP19, MYO10, SECISBP2L, RHOB, SPATA20, SGPL1, UCP2, BCL2L1, DST, MLPH, CD55, REC8, VEGFA, DDX3X, STK10, SLC19A2, FGFR1,
PNN, TARS1, N4BP1, RBM25, CTBP2, GNA11, AFF1, SACS, MATN2, WIZ, USP32P2, ZSWIM8, MACF1, SLC7A8, OPN3, CTH, FAM110B, RBM26, RSF1, PRPF3, MAT2A, MYRF, GOLGA8A, CRYBG3, AHNAK2,
IRF7, PIEZO1, PRKD2, SPON2, CALCA, RORA, LGR4, SLC4A2, FUT1, UPP1, TIMP1, RBM47, ATG2A, STK26, ARID4B, ANO1, OTUD3, GSTT1, ZC3HAV1, MX1, WDR45, PILRB, TCTA, STK25, FBXW7,
MPDZ, FZD2, KLC1, ITGA3, SKIC2, GRINA, PYCARD, ARL4A, EZR, TSC22D2, ZBTB7A, MET, PTPRE, RBM4, RETREG2, PKD2, JMJD6, MID1IP1, PGGHG, RBM6, KDM6A, RABGGTB, CCL20, NPC1, GARS1,
ITSN2, GOLGB1, PIK3CD, NEAT1, STXBP2, TRIO, IER5, ADO, ARHGAP29, TPP2, OAS3, GLS, SQSTM1, ARID1A, STAT6, TGM2, SRSF11, RNF167, ASS1, TBL1X, NADSYN1, LAMB2, USP47, DDAH1, SLC2A6,
RHOD, CTSA, ZZEF1, TAX1BP1, ITGAM, MYO6, OGA, DOCK9, OGDHL, ANKRD12, TDG, ULK1, SOX4, CENPT, HMG20B, PKD1P1, DDX39A, RPRD2, AKR1B1, NRBF2, PLEKHM1, GULP1, NCOA2, PNISR, RAB17,
CPT1A, BMP2, SPR, PHLDA2, KRT18, MICU2, WASL, EIF1AY, TAX1BP3, JAK1, ME3, MDM2, SNRNP70, GOLM1, CHTOP, C9, KLF13, DNAJB2, FLRT3, NKTR, GAS6, CLIP2, CNPY3, AMIGO2, PIK3C2B

Decreased expression (250):
S100A8, FABP7, LTF, MAP7, KRT5, CSTA, SERPINA3, FGFR3, DNAJA3, F3, CXCL12, S100A9, ID4, ADD3, NRN1, FABP4, PEG3, KRT19, DLK1, C3, TFPI, SPARC, TM4SF1, PRKD3, ADH1B,
FCGBP, COL6A3, KRT13, PITX3, BHLHE41, GABRP, CPA3, KRT15, RARRES1, ID1, NDRG2, PDE8B, SSBP2, SLC26A2, ARID4A, PADI2, FABP5, NEBL, AK4, LOX, PLPP3, SERPINB5, NR2F1, RNASE6, DCN,
S100A7, HEY1, CRELD2, IKBKE, DPYSL3, A2M, ANGPT1, BEX1, TMEM158, CEMIP, LGALS13, ADAM28, TMT1A, GYPC, SLC5A6, ANXA1, FAIM, LCP1, S100P, CLCA4, CLEC2B, CHI3L1, EMP1, FXYD3, TSPAN7,
SPRR3, NTRK2, ESRP1, MEN1, ADM, TMEM50B, PDGFRA, ATP5F1C, ITGAE, CD52, PDIA3, SORBS1, SERPINE2, CHI3L2, SRPX, NRCAM, WNT5A, RHOBTB3, LMOD1, CD59, PRKAR2B, PLN, PIGP, MAL, ADAMDEC1,
TMEM47, KRT6A, NDUFB5, ARHGAP15, COG7, PTPRN2, CFI, GGH, PRMT1, ATRAID, IDH2, C1R, DOK5, CPVL, FAM171A1, LAMA4, SLC15A2, NR1D2, PCSK1, DAXX, SELENOP, CLDN8, CSRP3, NDN, BTF3P11,
RPA3, PBX1, ACYP2, MMP12, SRPX2, GUCY2C, MRPL40, HTRA1, SSPN, HPGDS, PLPBP, COL1A2, FZD6, GAS1, MARCKS, EIF5A, LYZ, SCRG1, DUT, SOX9, ASCL1, GET1, SLC2A5, CPE, KLF9,
COQ8A, COPS7A, DRC9, MAP3K5, ECM2, SV2A, AKR1C2, RCN2, CDC42, SDC2, TRIB2, MLF1, RMND1, HMGCS2, MANSC1, LXN, ITGA8, MOXD1, CD58, MRPS18B, CD48, HS2ST1, TMPRSS4, PDE4B, RTN1,
HNMT, PSCA, PLEKHF2, WEE1, GNAS, MPZL2, LY96, CD74, SPON1, PLPPR4, EHBP1, IGFBP5, DSG3, CRBN, ABCD3, TSPAN6, EAPP, IFRD2, ADORA2B, NUP37, FBLN5, KRCC1, DEPP1, TRMT2B, CDKN2C,
GTPBP8, MSMB, IFT52, CDH3, TCEAL1, SLC35A5, SLC1A3, GIMAP6, KRT6B, PDLIM3, RCAN1, AKR1C3, GFAP, SLC16A1, U2AF1, PID1, BAALC, SH3BGR, NXT1, CETN2, FRZB, BIRC5, CD36, PITX1, GLUL,
MT1F, SMAGP, EPCAM, PRRX1, SORBS2, PMP2, TRAF3IP2, C1S, PLSCR4, CFAP298, RPP40, HBB, CNR1, MBD2, EAF2, FAM216A, FHL1, S100B, SUSD4, HK2, DHRS3, ACTA2, GMFG, DYNC1I1, AFP

Link: https://ncbi.nlm.nih.gov/gene/50848
